Gene set: dexamethasone DB01234 human GSE54608 sample 3093
Species: Homo sapiens
Database: Enrichr library Drug Perturbations from GEO
Study: GSE54608
Set type: genes differentially expressed after treatment with a drug or compound
Resource: http://www.ncbi.nlm.nih.gov/geo/

Up-regulated or higher (278):
HPRT1, OLAH, SLPI, CCDC51, YEATS2, MTERF3, POLR3GL, MGST3, FSAF1, NSMCE4A, LOX, IARS2, FHL1, SNHG15, HES6, TROAP, RNF175, CGRRF1, DDX50, TXNIP, BIK, MALL, PCSK9, IGFBP4, CDKN3,
SYK, CPD, SAP30, TNFRSF1A, CYGB, CNOT12, EXOSC8, SVEP1, PLPBP, DMBT1, TADA1, DNAJC19, PARD6A, DNER, BCL6, EBI3, UVRAG, C1QBP, NFIL3, PON2, HTRA1, FN3KRP, JADE2, GMPS, PEX11B,
LACTB2, SQOR, SLC1A3, ADCY3, IRS2, MGST2, TYMS, DVL2, CDC45, FLOT1, GNPNAT1, SHROOM2, ETS2, SHISA2, NID2, RBBP7, B3GNT5, ERVMER34-1, ACOT4, PPP1R14C, TMEM42, KRT7, WWTR1, ABLIM3, SNHG17,
FOXQ1, TMEM43, CEP15, CDR2L, ADRA1B, SLCO2A1, CPLANE2, AURKA, LEPROT, ASAP3, CREG1, STAT4, CST3, RP9P, PIGV, OIP5, EBPL, DNAJC15, RAB3IL1, PON3, DSCC1, ARTN, IMPDH2, ACAT1, CLINT1,
TCFL5, PSORS1C3, ZFP36L1, EDAR, AOX1, CTSV, KIF20A, FUCA1, BANK1, ATP23, SAA2, ZC3H8, NYNRIN, LCMT2, EPS8, PLEKHA1, TACC2, HINT2, ZNF165, RPUSD3, DPYSL2, ACSL1, PTGER2, LAMP3, HAS2-AS1,
FAM53A, DGAT2, PRR15L, RHEB, YEATS4, GPD1L, PLAAT4, SMIM3, SLC26A2, GMNN, CAMK2N1, NRCAM, GINS2, ABHD5, BIRC3, ZFP36L2, HLA-DMB, MUC1, TMOD1, FAH, CA12, PRIM1, TSC22D3, MT1F, ACD,
PTGER4, TENT5B, TOP2A, FAM43A, SLC25A19, SAA1, RASSF4, SLC31A2, ARHGAP18, SCNN1A, UGT2B11, TRNP1, SLC29A2, OSBPL5, IL17RB, PRELID1, MAP2K1, STOML1, KLF6, ITPKA, CLN5, HSPB1, SERPINE1, KRT6A, EFNB2,
IMPA2, CHEK1, SLC22A5, SAPCD2, VGF, SAC3D1, YAP1, RFC4, GCNT1, NNMT, FAM107A, KLF9, DAW1, BUD13, PRKAG2, FAM167A, PSMG2, TLR2, UPK1B, IL1R1, EMP1, RAB11FIP3, UGT2B10, TNFRSF12A, TMEM223,
CSTF2, SFTA2, MND1, SAA4, PROM2, HOXB5, ZHX3, FKBP5, SMYD4, CYP27B1, NRM, TSPAN12, SF3B4, GALR2, SLC16A3, CMBL, LTBR, RABEPK, MRPS15, COBL, TENM4, TIPIN, DUSP1, C8A, IL27RA,
KCNIP3, A4GALT, CEP55, PROSER2, TXNDC17, GON7, IL18R1, SEC14L2, RPL19, LOC644936, ERGIC1, RCL1, TMEM79, VARS2, PLD5, GADD45B, EPSTI1, ADCK2, CCL20, FSTL3, SACK1D, IRAK3, NFKBIE, MAP6D1, ARHGEF3,
DKK1, SKIC8, SLIRP, KPNA3, C6orf15, SUSD6, FOXC1, HLA-DMA, HSF2BP, HIBCH, PHACTR3, OVOL2, FZD4, COL8A1, CHST7, AKNA, FAM50B, NKIRAS1, RRS1, ANXA4, SERPINA3, LHX6, GAL, ANGPTL4, SLCO2B1,
SUGCT, AVPI1, KLF4

Down-regulated or lower (322):
PSME4, H2AC20, GRK5, ISL1, RAB3B, ABRAXAS1, FRMD4A, ARL14, CRABP2, IGFBP3, MAFF, LRRN1, ATXN1, ANXA10, PTPRK, EVI5, DNM1, KMO, SCRN1, HMGN2P46, SLC12A2, SNAPC1, FOXO1, KCNK3, TFPI2,
TRIM8, FGF2, TNF, ENC1, DCDC2, RUSC2, DEFB4A, BMS1P1, SMCR5, GNAI1, HAUS2, H2BC21, OAF, MMP1, LARP6, GALC, CIART, TSPAN9, AOC4P, MXD4, CGAS, PKIA, IL6, CDH6, SERTAD2,
COL17A1, CDH2, RHBDL2, FSTL1, VAV1, FGF5, FUT8, RPS27, DUSP19, MAL, CYP2E1, ZKSCAN1, ATOX1, NMT2, TMEM263, E2F7, SPANXA1, BASP1, LRRN4, GDF15, FST, CDH5, UBXN6, TMEM200A, ANOS1,
UGCG, ZNF773, STOX2, PLA2G4C, PIK3C2B, CBX6, CYB5R1, SNX16, ITPK1-AS1, GBP2, MAMLD1, ZNF738, PAPSS2, UBA6, SPANXA2, GLRX, SYTL2, BPNT1, SPOPL, SMIM14, CTSB, COL7A1, IL1A, VCAN, PLA2G4A,
SLC2A12, CXCL1, SMAD3, RASGRP1, NIPAL1, IDO1, ABCA1, WNK4, ARHGAP42, ZNF223, TDRD1, EPHX4, WNT7A, H2AC18, ACKR2, CD44, TMEM139, CA3, ZNF462, IL13RA2, SEMA3A, STC2, LIMCH1, PLK2, UQCRBP1,
PROM1, ELAPOR1, CCND1, PHLDB1, CCND2, ITGB8, ANTXR2, MKX, PCED1B, NEXN, RAP1GAP, BCYRN1, TCN1, RB1CC1, EIF2AK4, ADAMTS1, GOLGA6L6, LIPG, GLIPR1, LPXN, BCL2A1, BSCL2, TRIML2, P3H2, SPARC,
BLZF1, ALPP, CXCL8, CDKN1C, NUBPL, SPOCK1, SPNS2, SOX4, SEMA3C, LOC100134868, LRRC37BP1, FAM107B, VIM, NUP43, NCS1, YRDC, TNFRSF11B, ADAMTS3, ODAPH, PRICKLE2, CORO1C, HACD4, CFTR, CNST, YPEL5,
RDH10, PLD1, PDZK1IP1, CXCL2, BTNL10P, ITGA2, SLC71A3P, SOCS2, PAPPA, ZNF786, FOXA1, CLDN12, TENT5A, CSF2, L3HYPDH, MMP10, PLA2G2D, LAMA4, TYW3, MOSPD1, TPBG, ZNF486, ETV6, LHX1, MYBL1,
IL36G, WDR83OS, F3, FEZ1, SMARCA1, IL1B, RAB2B, KRT17, CYB5R2, SERPINB7, CBX5, ACP7, LINC00997, MBTD1, TUBA4A, VASN, AKR1C3, PCDHB19P, COL16A1, BLACAT1, LOC100128288, GSTM1, UPK3BL1, SPRY2, GNG11,
NGF, TGFA, GCNT3, BLOC1S6, CAMSAP2, GALNT5, ATG7, TNC, KYNU, ZNF264, PHLDA2, FTL, HS3ST3A1, GJB2, MIR302C, NCF2, OSGIN2, SIDT2, GLCE, CAP2, PTGS2, ATOSB, EIF4G3, LCN2, KIAA0408,
IER3, PGM5-AS1, GSTM3, WFS1, TBC1D23, MANCR, IL11, IFI27L2, DDIT4L, SH3RF1, TXNRD1, TMEM154, COL13A1, ADGRF1, RNU6-1, PHACTR2, MAP3K8, SLC5A8, TMEM132A, ITCH-IT1, LY96, RNA18S5, CIB1, TNFRSF21, DENND11,
SCG5, HBEGF, GPRC5A, SHC3, EIF5A2, RPS8, PRDM8, GNE, CCN1, SLC4A7, IGDCC4, BRSK1, TEAD2, WDR74, CLDN11, TMEM106A, DPY19L1, NTNG1, PRSS23, USP49, CYP24A1, MPP4, ADAMTS5, MAMDC2, ULK1,
S100A9, PLAU, LMOD3, TNFSF10, IL23A, H1-2, CREB3L2, PANX2, RND1, RBM24, CCN2, TMEM191A, DYNC1I1, LTB, TEX19, SNORA24, CYP4F11, DDX17, TMEM267, FUT8-AS1, CD69, PIK3IP1
